Organism: Rattus norvegicus
Source: Enrichr library DrugMatrix
Set type: genes differentially expressed in rat or human cells and tissues after a compound
Resource: https://ntp.niehs.nih.gov/drugmatrix/

Up-regulated or higher (386):
Samd9, Maob, Selenop, Atp1b1, Cul3, As3mt, Hrg, Hadh, Pbld1, Slc27a2, Asxl1, P4hb, Lamp1, Mtarc2, Serpind1, Plac8, C4bpa, Btbd1, RT1-Da, Cyp2e1, Zfp592, Nsun2, Septin9, Slc25a25, Cdc42,
Pfkfb1, Tnfrsf9, Ufsp2, Pklr, Tspan12, C8b, Sdcbp, Atp6v1c1, Mfsd2a, Dstn, Perp, Rps6, Gamt, Pck1, Rpl10, Adh1c, Aadac, Cstb, Cyp1a2, Lgals3bp, G3bp2, Txnip, Pnp, Npc2, Rpl10a,
Psmd2, Srd5a1, Serpini2, Fah, Sars1, RT1-DMb, Cpb2, Ctss, Egln1, Atp5mc2, C13h1orf115, Upb1, Rpsa, Cdc50a, Pcf11, Ptgis, Stard7, Hnrnpk, Pah, Ethe1, Fndc3b, Suclg1, Mfn2, C1qbp, Scp2,
Acly, Vtn, LOC685548, Rarres2, Sds, Vps33b, Psmb9, Katnbl1, Itm2c, Tmed2, Dusp2, Prodh2, Aif1, Vegfa, Pabir1, C3, C1h19orf12, Dmgdh, Trnt1, Upf3b, Cdv3l1, Hmga2, Cfl1, Gnpnat1, Baat,
Gsta2, C1qc, Ifrd1, Cpn1, Spon2, Ces1e, Tmpo, Snx3, Guk1, Rnps1, Capn15, Nnt, Nit2, LOC100910973, Atp5mc1, Unc5a, Nipsnap3a, Hp, Mgat3, Pcbp1, Cpne8, Ptcd3, Puf60, Stradb, Fth1,
Sult2a1, Wbp2, A2m, Vps51, Snrpel1, Pdia4, Agxt2, Yipf1, Uqcrc2, Sdf4, Dync1i2, Myadm, Impact, Hnrnpm, Jade1, Tat, Akr1d1, Mrps5, Mrfap1, LOC690768, Ephx1, Trappc13, Hibadh, Cox5a, Adi1,
Map4k3, Gbe1, Nedd4, Skap2, Laptm5, Acaa2, Copa, Dusp11, Fcgr3a, Rpl23, Stat2, Atp5mc3, Gpm6a, Serpina3c, Slc3a1, Rarb, Atp6ap2, Ndufv2, C5h1orf210, Irf7, Cd53, Abcb11, Spcs3, Ctsh, Uox,
Psme2, Rrp7a, Pgam1, Apoa5, Ankrd46, Ly86, Atp5pb, Ciapin1, Cyp7a1, Serping1, Slc38a2, Orm1, Tln2, Lage3, Asgr1, Arhgef3, Rida, Rnasek, Prkd3, Ghdc, Plpp5, RGD1561181, Plg, Tm9sf2, Cdip1,
Hsd17b2, Rpl6, Golm1, Sparc, Sf3b3, Txn1, Ankrd13c, Ugdh, Myd88, Dars1, Erlin1, Glyatl2, Pld2, Tmed7, Npm1, Cd63, Acox2, Ddx24, Plcg1, Rai14, Macrod1, Dsp, Stard10, Clec4a3, Tsku,
Nme2, Ptpn7, Ivns1abp, Bckdhb, Pdlim5, Gabarap, Cept1, Zfand6, Rps19, Tap1, Ammecr1l, Fetub, Cdo1, Ybx3, Cert1, Msl2, Vkorc1, Acsl4, Cyb5a, Tmbim6, Ccl6, Nherf1, Banf1, Nupr1, Dapk1,
Msmo1, Shmt2, Ptgr1, Rbm25l1, Ugp2, Atp5f1d, Pgap6, Pebp1, Avpr1a, Slc25a3, Glul, Acadl, Grhpr, Cp, Bri3, Cpt1a, Ndufb11, Plpbp, Serpina3n, Ebp, Pyroxd2, Tyrobp, Smim14, Decr1, Trap1,
Xpo1, Cyp2c22, Lcat, Eif2s1, Sub1, Kti12, Zfp36l1, Otc, Rbp1, Stap2, Gatad2b, Atp5f1c, Amacr, Sdhd, Hspe1, Gda, Dlat, Gne, Cd74, Klc1, Ube2j2, Slc2a2, Akr1c14, Gnmt, Timm23,
Hprt1, Slc37a4, Msrb1, Atp5f1a, Plaat3, RGD1565889, Cnn3, Mgst1, Papss1, Bkgd, Cfi, Usp18, Herpud1, Mbl1, Myof, Aldh6a1, Ugt2b15, Sod1, Ddc, Atp6v1a, Asic3, C1qa, Tmem167b, Usp2, Dnaja2,
Hacl1, Npy1r, Kcna2, Ube2b, RGD1564906, Faap24, Aspg, Atp5po, Dgat2, Aifm1, Vdac2, Stat1, Vdac3, Fmo5, Khk, Pi4ka, Fbxo7, Sqor, Pxmp2, Popdc2, Gldc, Ehhadh, Ccdc47, Fads2, Hikeshi,
Cisd1, Gc, Slco2b1, Psmb10, Itih3, Emc3, Eif3h, Dnpep, Fabp7, Timm8a1, Ndel1, Slc40a1, Sdhb, Mrpl15, Mat1a, Mpc1, Gpsm3, Fh, Ak3, Fasn, Tmem176a, C2, Stat3, F10, C4bpb,
Sec11a, Nrbp2, Phb2, Urah, Rab6a, Plin3, Slc2a5, Clp1, Slc10a1, Cyp2c6, Afg3l2

Down-regulated or lower (214):
Acp3, Acsl1, Adhfe1, Adora1, Adra2b, Adtrp, Agpat2, Alas2, Alb, Aldh3a2, Apcs, Apoa1, Apoa2, Apoc1, Apoe, Arap1, Arf5, Arhgef19, Asgr2, Atp5mf, Azgp1, Babam2, Bach1, Bcas2, Bmal1,
Bsg, C18h18orf32, C9, Ca3, Carhsp1, Cavin3, Cbs, Cd14, Cdh17, Cela1, CES5, Chpt1, Cib2, Cideb, Clpx, Cmbl, Col18a1, Copb2, Cope, Cops9, Crym, Csrp1, Cth, Cyp2a2, Cyp2c11,
Cyp3a18, Cyp3a23-3a1, Cyp4f6, Cyp51, Dcxr, Dio1, Dnajc15, Dnajc3, Dpys, Dram2, Echdc2, Ei24, Ephx2, Etfb, Fabp1, Fbxo9, Fbxw5, Fcgrt, Fkbp1a, Ftcd, G0s2, G6pc1, Gars1, Gchfr, Gckr,
Gjb1, Gk, Grpel1, Gstm1, Gstt3, Hao2, Hsd17b10, HSD3B, Hspa5, Hypk, Ibsp, Idi1, Inmt, Insig2, Isca1, Isca2, Isyna1, Itih4, Kynu, Lamtor1, Ldha, Ldhal1, Litaf, LOC120101643, LOC302085,
Lsr, Mal2, Map2k5, Mdfic, Mgat1, Mgmt, Micos10, Mpst, Mrpl16, Mrpl17, Mrpl41, Mrpl9, Mterf4, Napa, Ndufb10, Ndufb8, Nedd8, Nipsnap1, Nit1, Nme1, Nr1h3, Nrep, Nsdhl, Osgin1, Pdia5,
Pecr, Pemt, Pfdn5, Pgrmc1, Pgrmc2, Phlda3, Pigr, Plpp3, Pmvk, Pnrc1, Pnrc2, Pon1, Ppdpf, Proc, Prph, Psma4, Psma6, Psmb3, Psmb4, Psmb7, Psmc2, Psmc4, Psmd13, Psmd6, Psme4,
Pts, Pttg1ip, Pxmp4, Ran, Rbis, Rbm8a, Rdh7, Retsat, Rexo4, RGD1565157, Rnase4, Rnaset2, Rnls, Rpl12, Rpl29, Rpl32, Rpl35a, Rpl39, Rps10, Rps11, Rps15, Rps17, Rps3a, Sdf2l1, Selenow,
Sephs2, Serpina10, Serpina3m, Sert1, Sigmar1, Slc16a1, Slc22a1, Slc22a18, Slc22a7, Slc34a2, Snw1, Srrm2, Stac3, Stmp1, Sult1a1, Sult1e1, Tacr1, Tars1, Tbca, Tmem14c, Tmem256, Tmem41a, Tmem97, Tpt1, Tst,
Ttn, Tuba1b, Tubb4b, Txndc15, Ubl4a, Ubqln1, UGT1A6, Uqcc2, Uqcrh, Uxt, Vps25, Wbp1l, Wfdc2, Znrf1

Gene set: Valproic Acid-235 mg/kg in Water-Rat-Liver-3d
